Organism: Homo sapiens
Source: Harmonizome dataset Tahoe Therapeutics Tahoe 100M Perturbation Atlas
Set type: drug perturbation
Association: gene-drug perturbation associations by differential expression of gene following drug perturbation
Measurement: gene expression by RNA-seq

Increased expression (100):
ITGA2, MAP4K4, EGFR, ABTB3, EFNA5, ZSWIM6, ASAP2, BMP6, THSD4, HIVEP2, HMGA2, DOCK5, MCL1, ATP2B1, DSPP, TGM2, GULP1, PPARD, FMNL2, LAMC2, GREB1L, ATP2B4, ASAP1, SAMD4A, HERC4,
RASAL2, IGFBP3, AKAP13, MACF1, PIP4K2A, GBE1, SEPTIN9, PSD3, PDLIM5, SMAD3, PTPN12, ITPRID2, PLEC, RAPH1, SGMS2, RCOR1, RUNX1, MPRIP, CLMP, CHST11, PITPNC1, INTS6, MMP1, MBOAT2, AGPAT4,
HSPA8, CEACAM1, APBB2, ETS1, OSMR, NRIP1, DIAPH1, BMAL2, FLNB, CDCP1, BCL2L1, NDRG1, DCBLD2, MSN, MBNL1, EXT1, AHRR, MED13L, LPP, CD44, TRIO, STRIP2, IMMP2L, RAB31, CREBBP,
PABPC1, MAP3K20, DOCK1, EXOC6B, CTNNA1, TRIP12, ABTB2, EEF2, APLP2, RAB10, HIPK2, MYO5B, ARHGAP42, ABL2, BCAR3, AP3S1, FER, MYO1E, NT5E, PALM2AKAP2, TMEM164, SRGAP1, BNIP3L, STC1, GATAD2A

Decreased expression (100):
TMSB10 TPT1 LAMB3 ARPC1B PTMA ARPC1A F3 CD55 BAIAP2L1 LMO7 TAX1BP1 GOLGA4 GAPDH SMURF1 HSPA5 S100A6 LMTK2 PGK1 HSP90B1 FTL ERO1A ARL6IP1 RRBP1 KDM3A S100A10
PTPRR RPL35A TRA2A S100A4 YWHAZ GCC2 GNAS AKAP9 TMBIM1 RABGEF1 GPRC5A B2M CD2AP VIM RBM39 PLAUR SKAP2 RPL34 CALU SDC4 ARPC2 DHRS9 RAB1A HMGA1 ESYT2
EPS8 MTDH RPLP1 ARFGEF2 ZMYND8 RPL30 SLMAP ACBD3 UBE2B FAM107B BIRC6 RPL11 TXNIP RBPJ CHCHD2 LY6E RAD21 KCNK1 PERP RPS21 NOP58 BZW1 AKAP12 LOC112694756 TAF1D
SQSTM1 THOC2 MYL12B RBM25 EPCAM P4HA1 TAOK3 WSB1 IER3 RPS27A EIF5B RPS24 ZNF292 TMEM263 NPSR1 ANKHD1 SEPTIN7 EIF1 EMP1 EIF2AK3 PIK3C2A RPL12 FAM3C ARID4B NAMPT

Set: 4EGI-1_AsPC-1
4EGI-1 perturbation in AsPC-1 cell line (Tahoe Therapeutics)
